ADD3
Homo sapiens, CM4AI KOLF21J CRISPRi Gene Perturbation Atlas, Harmonizome

Up-regulated genes (244):
LXN, SIM2, SULT1A3, OC90, XKR3, TOE1, ZNF875, MAPK8IP2, AQP7, EFCAB3, CLUL1, TTC29, GNA15, FAM186A, MS4A13, MMP3, RSPH10B2, TMEM45B, SUSD2, ABCB11, BTNL8, FAM209B, TBX1, CNOT10, GPR179,
STEAP4, PAX5, MYO1G, ARHGDIB, MS4A12, AOAH, HMX2, VSIR, PCDHA6, GALR3, PLIN1, MTRFR, SLA2, TMPRSS7, MGAT4D, RERGL, CSPG4, C2orf72, ITGB7, LRRFIP1, KIAA1755, NINJ2, LANCL3, MEI1, TMEM184A,
ANKRD61, TMEM126A, LPIN3, SLC35D2, CHI3L1, LRRN4CL, PCBD1, LUM, UPB1, GAGE10, LGSN, CCDC83, CNGA4, FSCN3, HAO2, REELD1, SCRG1, FXYD2, APOL1, LMO1, IL23R, GRAP, NT5DC4, CCL5, MUSK,
AIFM3, GPR21, LY9, C2orf78, SLC18A1, TNFRSF18, PCDHGB5, DCST2, HHLA2, SMIM35, TMEM39A, LRRC26, TREML2, QRFP, GCOM1, RPH3A, OR1F1, BFSP1, THSD8, PCDHGB1, SCARF1, HHAT, GADL1, DSPP, TLDC2,
PBOV1, KCNJ4, ITGBL1, DISP3, MAEL, TMC4, MLN, KCNK2, TTN, PTGER4, HSPB2, DQX1, OR2A14, CYP4A22, ZMYND15, PLB1, SQOR, MFAP4, TRPV6, NOTUM, DEGS2, SPINK14, MGAM, HDAC7, CCL2,
RAD21L1, TTC22, DIRAS2, AMACR, FGFBP1, SPMIP11, ADGRD1, ZBTB16, TMEM171, EVI5L, MRPL53, PROX1, CCM2, RAB36, GOLGA5, IFT52, OR4D1, CSRP2, SYNPR, SSUH2, C10orf105, IL4I1, CHN2, CCNB3, MUSTN1,
HLA-DMB, ILF2, PLEKHG7, TRIM34, SLC23A1, CD34, C3AR1, UPK1A, SPDYE9, NCKAP1L, NLRP6, TDRD9, MIXL1, SLC6A3, GBX2, C8G, ACTL8, SPHKAP, LRRC43, VWC2L, KRTAP5-11, TSKU, RHCG, KLRK1, CCN6,
TMEM256, CFAP61, PHACTR4, PRB3, AICDA, FAM133A, FPR3, KRTDAP, F11, SSTR5, KCNJ8, CCDC121, ANXA10, SLCO1C1, VNN2, ITGB3, STING1, PARVG, GJB3, GPR33, HTR3E, KRT17, BIRC3, NPY, GRIA1,
FOXJ1, MAB21L1, RAET1E, SPATA22, SHISA8, HSD11B1, KHDC3L, TCF24, PRODH, SMIM47, LYG2, OPRK1, MED7, SEMA3G, MBOAT4, NRAP, AKR1D1, TEKTL1, ARHGEF38, SVEP1, CTSF, NLRP3, C2CD4D, EVI2A, TM9SF3,
SMPD1, FRMD8, NOX1, PLD6, SLC25A45, GRIA2, ZNF234, PROB1, LPGAT1, HRH4, SPATA31F3, TBPL2, MUC13, OGN, ASGR2, SLC75A1, ABCA4, POLR2J2, KPNA7
